PTK2B knockdown 96h HCC515
Homo sapiens, Enrichr library L1000 Kinase and GPCR Perturbations

Set type: genes differentially expressed after knockdown, knockout, mutation or overexpression of the named gene
Resource: https://clue.io/

Up-regulated or higher (300):
AAMDC, ABCA2, ABCA6, ACADSB, ACTG1, ACTL7A, ACVRL1, ADAM2, ADCY1, ADK, AFF4, AGPAT3, AKAP3, ALDOC, AMBRA1, ANKFY1, AP1M2, AP5Z1, APBA1, APBB3, ARF1, ARHGAP1, ARID5B, ATG5, BLK,
BMP2K, BORA, BRIP1, BRIX1, BTF3, C14ORF56, C1orf50, CA5A, CA5B, CCDC186, CCNP, CDC34, CDC6, CEACAM5, CENPA, CENPC, CEP152, CERK, CERS4, CGGBP1, CHRNA6, CHRND, CLIC4, CNIH1, CNNM1,
COPA, COX10, COX7A1, CPN1, CRCP, CREBZF, CRISPLD2, CTBP1, CTSD, CWC25, DDX11, DEF6, DGAT1, DGKQ, DHFR, DHX29, DIPK2B, DLGAP1, DNA2, DOCK6, DPY19L2P2, DRICH1, DSTNP2, EBF2, EDN2,
EFCAB11, EIF3A, EIF5A, EPHA1, EPHA3, EPHB3, EPOR, EVL, EWSR1, EXTL1, FAM174B, FAP, FBXL8, FCF1, FCGR1A, FH, FOSB, FOXB1, FRMD8, FYN, FZR1, G6PC2, GABPA, GABRG2, GAL3ST4,
GCHFR, GDNF, GGA3, GH2, GIMAP6, GLP2R, GNAI2, GNAL, GNB5, GPR12, GPR68, GREB1L, GRIN2A, GSG1, GSTA1, GSTZ1, GTF3C4, GVINP1, HIPK3, HLA-DMA, HLA-DRB4, HLA-G, HNRNPK, HOXA5, HOXD9,
HSPA2, HTR1D, IKZF4, INCENP, IREB2, ITFG2, ITPK1, IVD, KANSL3, KCNK13, KIAA0509, KIDINS220, KIR2DS5, KREMEN2, KRT38, LIAS, LMTK2, LOC100129361, LOC100130741, LOC100287590, LOC220077, LOC282997, LOC647070, LRRC1, LRRC8E,
LZTS1, MAP2K2, MAPRE3, MBD2, MBTPS1, MECOM, MFAP5, MIA2, MINDY2, MOS, MRM2, MRPS14, MRPS16, MSH3, MTNAP1, MUM1, MYEF2, MYL5, NADK, NAGK, NEURL1, NIPBL, NPM1, NRIP2, NRP2,
NSL1, NUDT13, NXPH4, NXT2, OSBPL7, OXCT1, PAK6, PAPOLA, PCBP2, PDAP1, PDGFRB, PDK2, PDPR, PDS5A, PECAM1, PGK2, PGP, PKNOX2, PLEKHJ1, PLPBP, PMS2P3, POLR2E, POLRMT, POT1, POTEKP,
PPARA, PPIAL4A, PPM1F, PRDM12, PRICKLE3, PRSS22, PRSS23, PSD4, PTGDR, PTPN21, PUDP, PVT1, R3HDM4, RAB17, RAB3GAP2, RAB7A, RAB8A, RALB, RAX, RBMS2, RDX, RELA, RFC2, RFPL2, RIN3,
RLBP1, RNPS1, RRAS, RRP12, RXFP3, SAMD9, SAP30, SBNO2, SCYL2, SEC22B, SERBP1, SERPINA10, SHH, SIGMAR1, SLC12A4, SLC12A7, SLC15A1, SLC19A1, SLC1A4, SLC1A5, SLC25A40, SLC39A9, SLC3A2, SLC8B1, SNX1,
SPACA1, SPACA9, SPATA1, SPI1, SPINK5, SPTLC2, ST8SIA4, ST8SIA5, STAG2, STAT5A, STEAP4, STK10, SUMO3, TAS2R7, TBCA, TCP10L, TECR, TEX2, THBS2, TJP3, TLE5, TP53, TRAPPC14, TTC21B, TTLL4,
TUBA3C, TXNL1, UBE2L6, UBP1, UGP2, VIPAS39, WIZ, XAB2, XRCC5, XYLT2, ZBTB18, ZC3H14, ZC3H3, ZDHHC3, ZEB1, ZFAND3, ZFP64, ZFTRAF1, ZFX, ZMAT5, ZNF174, ZNF221, ZNF280B, ZNF446, ZNF710

Down-regulated or lower (300):
AARSD1 ABCG5 ABT1 ACOX3 ACVR1B ADGRG6 AGO3 ANAPC1 ANKRD26 ARHGEF12 ARHGEF6 ARID1A ASIC3 ASMT ATG13 ATP12A AVPR1A AZU1 BFSP1 BTNL2 CAD CAMK2B CAPN6 CASR CCAR2
CCDC68 CCR8 CD33 CD37 CD6 CD7 CDH13 CDK13 CDX1 CLDN14 CMA1 COA7 COASY CRHR1 CROCCP3 CRYBB2 CSRP1 CSTA CTLA4 CYLD DDX47 DENND1B DENND6B DGCR6L DICER1
DKFZP434A062 DKFZP586I1420 DNAJB14 DNAJB5 DNAJC8 DNMT1 DOP1A DPH2 DPY19L1P1 DTNB DUSP13B DVL3 EDEM2 EEF1A1 EEF1G EFCAB14 EGLN3 EIF2AK1 EIF2B4 EMILIN2 EML2 ERCC3 ERMAP EXO5 FAABTP
FABP2 FAM106A FANCL FBXO22 FBXO9 FER FLJ13224 FNTA GABARAPL3 GADD45B GAS8-AS1 GCKR GCM1 GEMIN7 GFOD3P GGPS1 GLI2 GLMN GLRA1 GNL3L GPATCH4 GPR161 GPR173 GPR25 GPR32
GPR75 GRIK4 GTF2H2B GTPBP1 HEPH HMGB1 HOXB8 HSPA4 HTRA2 IFT38 IGSF9B IL7 INE1 INTS7 IPPK IQSEC2 IRAK4 ISCA1 IST1 JAK1 JAK3 JPH2 KCNIP2 KDM7A KEL
KIAA0408 KIR2DS4 KLF17P1 KLHDC2 KRT18 KRT37 KRT83 LEFTY2 LILRP2 LOC100294145 LOC100507284 LOC441601 LRRN2 LTBP2 LTC4S LZTS3 MAB21L4 MAGEC3 MAK16 MAP3K4 MAPK1IP1L MCTP1 MED27 MICU1 MIER2
MIR622 MLH1 MLLT1 MRGBP MROH7 MRPL9 MTCH1 MYCN MYNN MYO10 NBR1 NEK4 NEUROG3 NHERF4 NOL9 NOP16 NPBWR2 NPFF NPHS2 NPTX1 NRDE2 NRIP3 NRXN3 NTN1 NUDCD3
NUDT7 NUP54 OBSCN OCM2 ODAD2 OPRL1 OR1F2P OR7E19P PANK2 PAPPA PCCB PCDHA6 PCNX1 PDCD1 PDCD11 PDLIM4 PES1 PEX3 PFDN1 PGAM1 PGAM2 PGAP4 PHEX PHF10 PIKFYVE
PJA1 PJA2 PLEKHG6 PLOD2 PLXNB3 POLR1HASP PPAN PPIA PPIEL PPP2CB PRX PSMD2 PTGER1 RAB40AL RABIF RBM12B-AS1 RBMY2FP RGCC RNF170 RNF185 ROM1 RPL23A RPL27 RPL30 RPLP0
RPS10 RPS12 RPS27 RPS6 RUFY3 S1PR2 SARDH SDHB SECISBP2 SENP3 SFSWAP SIGLEC9 SIK3 SLC13A2 SLC3A1 SLC5A4 SMARCA4 SMARCD1 SMUG1 SNRPB2 SNTG2 SNX13 SPPL2B SRRT SSTR3
STAMBP SUPT20H SYT12 TACR1 TACR3 TBX1 THRB TIMCC TMEM151B TMEM185B TMEM53 TNFRSF1B TNK2 TNR TNXB TOB2 TP53AIP1 TP53BP1 TPT1 TRIOBP TRPC2 TRPC7 TSC2 TSG101 TTC31
TTC38 TUBB1 TUBG2 TXNRD1 UBA7 UBE2A UBE2G1 UBXN6 UNKL USP7 USP9X UTP18 VIM WWC1 XPA XRCC6 ZBTB39 ZFC3H1 ZHX3 ZNF197 ZNF257 ZNF274 ZNF337 ZNF35 ZNF562
